Organism: Homo sapiens
Source: Enrichr library LINCS L1000 Chem Pert Consensus Sigs
Set type: genes differentially expressed after treatment with a drug or compound
Resource: https://maayanlab.cloud/sigcom-lincs/#/Download

Up-regulated or higher (246):
TDP2, NRCAM, CXCL5, DNAJB2, NCOA4, FASTKD5, TFPI2, CBR1, YRDC, HSPH1, HSPB8, MSMB, ADPGK, GCNT3, CYP1B1, KCTD5, AHSA1, ID1, CD52, QPCT, NAMPT, FTH1, MAF, CHORDC1, UGDH,
TM4SF1, FKBP4, AKR1C2, NIT2, JMJD6, PRDX1, FOSL1, DUSP5, HLA-DQA1, CXCL6, CBR3, GPX2, HSPD1, PGD, UCHL1, EMC3, HSPE1, EPHX1, CRISP3, ABCG2, NKX3-1, NES, TSPAN7, GNG11, PDGFA,
GSR, TBX3, DNAJB4, DCLK1, ABCB6, KLHL21, LTF, HSPA8, ANPEP, IER5, DNAJB1, UBB, PIR, SLC16A6, PSMD14, RHCG, SPR, MLPH, SQSTM1, ABCC2, JAG1, ADGRL2, CLIC2, LCP1, SLC47A1,
ALDH3A2, AKAP8, ME1, SPRR3, TUT7, GLA, CTSL, NETO2, GOLM1, WNT5A, G6PD, CXCL8, CASP3, RGS2, CASP7, ADM, DNAJA1, DHRS9, KLF4, UNKL, TUBB2A, TENT5A, MREG, CEACAM6, TACSTD2,
OSGIN1, ELANE, KYNU, RAP2B, NXF1, HSPA1A, SERPINB2, ABCC4, LRP2, RAB5IF, LY6D, AKR1C1, NOTCH3, BAZ1A, GABPB1, KRT6B, EIF5, FZD5, HMOX1, LHFPL2, PTS, DNTTIP2, ODC1, AMACR, SMOX,
BASP1, MAOA, PCOLCE2, GULP1, MLLT11, SFN, APOC1, NID1, MED17, CCL2, CEMIP2, AQP3, CHMP4A, HBB, UQCRH, SERPINB5, CCDC86, HEY1, TXNRD1, NQO1, CALML3, PSMD11, CA2, SLC30A1, AKR1C3,
DKK1, HBD, FAS, SOWAHC, TALDO1, PPIF, GAREM1, ABCC1, THBD, HTATIP2, NUP58, TARP, S100P, MMP7, CALML5, ISG20, SRGN, KRT13, PRKAR2B, NQO2, MSRB1, SRC, CLP1, DNAJB6, TUBA4A,
CLU, AKR1B1, CLDN10, GPNMB, TMSB15A, POPDC3, RET, FGF13, GCLC, PNP, PSMD12, RIT1, ABHD4, SLC7A11, DLX2, CES1, MRPL18, VCP, GLRX2, TBX2, CEACAM5, CDKN1A, GLIPR1, CD36, VAMP8,
PLIN2, MS4A3, TXN, HSPA6, RUNX3, IL10RA, SLC16A1, KEAP1, GSAP, TSLIG3A, GMFG, TXNDC9, BAG3, BLVRB, LYPD3, PDZK1IP1, MSX1, AKR1B10, HOXB2, MAFB, ALDH3A1, SLC6A8, ZNF394, S100A9, LSG1,
TRIM16, MAFG, GDF15, CSTA, KRT6A, UBE2A, TNFAIP3, FABP5, SLC16A4, TACC2, GCLM, GEM, ABCC3, CCL5, RAE1, P3H2, PPP2R1B, BHMT2, NTS, CYB5R2, CRYAB

Down-regulated or lower (246):
ABAT, ACP6, ACTN4, ADD3, AEBP1, ALB, ALCAM, ALDH6A1, ANXA3, ANXA6, APOLD1, AREG, ARHGAP29, ARID5B, ARL6IP5, ASNS, ASPM, ASPN, ASS1, ATAD2, ATP1A1, AURKA, AURKB, B9D1, BCR,
BIRC5, BTBD3, BUB1, CALB1, CALD1, CARHSP1, CASP2, CBS, CCDC85B, CCN2, CCNA2, CCNB1, CCNB2, CCND2, CCNF, CDC20, CDCA3, CDCA8, CDK1, CDKN1B, CDKN3, CDT1, CEMIP, CENPE, CENPF,
CEP55, CFH, CHAC1, CHD4, CHN2, CILP, CIRBP, CIT, CLDN1, CLDN3, CLIC3, CLMN, COG2, COL10A1, COL11A1, COL5A1, COL8A1, COMP, CTSK, CXADR, DALRD3, DDHD2, DDIT4, DEPDC1, DHCR7,
DHRS2, DKK3, DLGAP5, DPEP1, DSP, EFEMP1, EHF, ENPP1, EPYC, EXOC5, F2R, F3, FABP1, FAM216A, FAP, FBN1, FOXM1, FOXN3, G0S2, GANAB, GAS1, GATA6, GCA, GLG1, GMDS,
GMNN, GPR37, GPR88, GPSM2, GTF2I, GTSE1, HMGB2, HMGN4, HMMR, HNRNPL, HSD17B8, IFI6, IFIT1, IFITM1, IFITM2, IFITM3, IGFBP5, IL1A, IL1RAP, INHBA, KCTD12, KDELR3, KIF11, KIF14, KIF20A,
KIF23, KIF4A, KLF5, KLHDC2, KLK5, KRAS, KRT7, KYAT3, LAMB1, LGALS4, LIMK2, LIPG, LMNB1, LRRC15, LRRC17, LUM, MAD2L1, MAGEA3, MAGEA6, MBNL2, MFAP5, MICAL2, MKI67, MMP11, MNAT1,
MXRA7, MYBL1, MYO5C, NBPF10, NDC80, NDUFV1, NEK2, NFIL3, NIPSNAP2, NME7, NR3C2, NT5E, NTM, NUPR1, OLFM4, PAN2, PBK, PCCA, PCK2, PCNX4, PDP1, PEG10, PID1, PIK3R1, PIN1,
PJA2, PKP2, PLK1, PLS3, PNMA2, PNMA8A, POLD2, PPP2R5C, PRSS3, PSAT1, PSMG1, PSPH, PSRC1, PTGDS, PTTG1, PTTG1IP, PXDN, RAB11FIP1, RABAC1, RACGAP1, RAD21, RCAN1, RCN2, RIOX2, RPS6KA5,
RTN3, SCAMP1, SEMA3A, SERPINA5, SGCE, SGPP1, SHMT2, SLC38A1, SMYD3, SORL1, SPARC, SPIN1, SPINK1, SPRY1, SPTAN1, SULF1, SUN1, TACC3, TAGLN2, TCF12, THBS2, TIMM9, TIMP3, TKTL1, TMEM106C,
TMPRSS3, TMT1A, TNFSF4, TNNT1, TNS3, TOP2A, TPX2, TRIB3, TSC22D3, TUBB, TXNIP, UBE2C, UBE2S, USP1, VIL1, VNN1, VTCN1, YEATS4, ZBED2, ZBTB18, ZFPM2

Gene list: NSC-95397
